Organism: Homo sapiens
Source: CM4AI KOLF21J CRISPRi Gene Perturbation Atlas, Harmonizome

Up-regulated genes (229):
AAK1, ABCC12, ACOD1, ACOT12, ADAMTS1, ADAMTSL5, ADGRV1, ADRA2A, AMDHD1, ANKRD33, APIP, APOC2, APP, AQP6, ASB15, ASB4, ASCL5, ATAD5, ATP6V0D2, ATXN7L3, BCL2A1, BCL2L15, BLOC1S6, BNIPL, C11orf16,
C17orf114, C6orf120, C7orf57, CACNA1I, CACNA1S, CACNG5, CAVIN2, CCBE1, CEP164, CES5A, CFAP107, CFAP53, CFHR3, CHRNA5, CHRNA6, CLEC4G, CNTF, CORT, COX7B2, COXFA4L3, CRH, CRYBB2, CSF1R, CTSV, DAPK2,
DDN, DEFB108B, DGAT2L6, DNAAF1, DQX1, DRC1, DUXB, DYNLT4, E2F7, EDIL3, EFCAB3, EFCAB9, EIF3B, ELAVL3, ERP27, ETNPPL, EVPLL, EXOC1L, EXOC3L1, FAM168B, FBXO47, FETUB, FGFBP1, FLI1, FOCAD,
FOXD1, FOXN4, FOXS1, FRK, GABRA4, GAD2, GARIN6, GCGR, GJD2, GLG1, GNG5B, GNLY, GOLGA6D, GPR68, GRIA2, GRXCR2, GSTA1, GTPBP3, HAS1, HES3, HLTF, HSD11B2, HTR1B, IFI16, IFIT3,
IFT70A, IL18R1, IL5RA, IMPG1, IRX1, ITFG1, ITGA3, JAML, KCNK15, KLK3, LGALS9, LILRA6, LOC124901449, LRRC43, LRRC52, LRRC63, LRRTM1, LYLDT1, LYVE1, MAP1A, MAP1LC3C, MAP4K4, MAP7, MCHR2, MINDY4B,
MKRN3, MPP4, MROH2B, MRTFA, MT1M, MYADML2, MYO7B, MYOM2, NAPSA, NCR3LG1, NDST4, NECTIN4, NGB, NGEF, NHLH1, NR1H4, NR2F1, OASL, ODF4, OLFML1, OR2A14, OR51I1, OSTN, P2RY11, P2RY13,
P2RY2, PARN, PAX3, PAX6, PAX9, PDK4, PGA5, PLAAT4, PLCB4, PNISR, PNMA3, PNRC2, POTEI, PRRT4, PTP4A1, PTPN2, PYCR1, RAB41, RANBP3L, RASAL3, RBP4, RDH8, RNASE6, ROPN1L, RP1,
RPL27, S100G, SAMD5, SBSN, SCGN, SCRG1, SDHB, SIX2, SLC12A4, SLC22A14, SLC28A3, SLC39A11, SLC7A9, SNAI2, SNRPD3, SPAG17, SPDYE11, SPDYE21, SPDYE5, SSTR1, STMN4, SYCE3, TAS2R13, TBXT, TCAF2,
TCF21, TESPA1, TGM3, TIMD4, TMEM204, TMEM213, TMEM86A, TMPRSS11F, TNNI2, TOMT, TOP1, TPSD1, TRIM77, TRPA1, TRPC5OS, TTLL9, TXNRD2, UBL4B, UBQLN4, UMODL1, UQCC5, WDR87, ZBTB7C, ZC3H11B, ZMYND8,
ZNF607, ZNF69, ZNF891, ZNHIT2

Silenced gene: LIG3
